# MGS857 Murine age30months heart calorie restricted v cont GSE11291

Organism: Mus musculus
Source: Enrichr library SysMyo Muscle Gene Sets
Set type: genes differentially expressed in disease samples or models against controls
Resource: http://sys-myo.rhcloud.com/

Up-regulated or higher (62):
- Anxa1 (annexin A1)
- Aldh1a1 (aldehyde dehydrogenase family 1, subfamily A1)
- Ubc (ubiquitin C)
- Apoa2 (apolipoprotein A-II)
- Ccng2 (cyclin G2)
- Arrdc2 (arrestin domain containing 2)
- Fam107a (family with sequence similarity 107, member A)
- Cxcl13 (C-X-C motif chemokine ligand 13)
- Angptl4 (angiopoietin-like 4)
- Pdk4 (pyruvate dehydrogenase kinase, isoenzyme 4)
- Alb (albumin)
- Timp3 (tissue inhibitor of metalloproteinase 3)
- Lactbl1 (lactamase, beta-like 1)
- Fbxo9 (F-box protein 9)
- Sesn1 (sestrin 1)
- Vsig4 (V-set and immunoglobulin domain containing 4)
- Atosa (atos homolog A)
- Herpud1 (homocysteine-inducible, endoplasmic reticulum stress-inducible, ubiquitin-like domain member 1)
- Ucp3 (uncoupling protein 3 (mitochondrial, proton carrier))
- Rhobtb1 (Rho-related BTB domain containing 1)
- Pim3 (Pim3, proto-oncogene, serine/threonine kinase)
- Gpcpd1 (glycerophosphocholine phosphodiesterase 1)
- Appbp2os (amyloid beta precursor protein binding protein 2, opposite strand)
- Nt5e (5' nucleotidase, ecto)
- Fbxo32 (F-box protein 32)
- Myh6 (myosin, heavy polypeptide 6, cardiac muscle, alpha)
- Txnip (thioredoxin interacting protein)
- Lmod2 (leiomodin 2 (cardiac))
- Timp4 (tissue inhibitor of metalloproteinase 4)
- Rab18 (RAB18, member RAS oncogene family)
- Pdha1 (pyruvate dehydrogenase E1 alpha 1)
- Prepl (prolyl endopeptidase-like)
- Snrpn (small nuclear ribonucleoprotein N)
- Depp1 (DEPP1 autophagy regulator)
- Fmo2 (flavin containing monooxygenase 2)
- Laptm4a (lysosomal-associated protein transmembrane 4A)
- Klhl24 (kelch-like 24)
- Itga8 (integrin alpha 8)
- Rgcc (regulator of cell cycle)
- Chac1 (ChaC, cation transport regulator 1)
- Rnase4 (ribonuclease, RNase A family 4)
- Gpam (glycerol-3-phosphate acyltransferase, mitochondrial)
- Art1 (ADP-ribosyltransferase 1)
- Adh1 (alcohol dehydrogenase 1 (class I))
- Zbtb16 (zinc finger and BTB domain containing 16)
- Tcp11l2 (t-complex 11 (mouse) like 2)
- Pik3ip1 (phosphoinositide-3-kinase interacting protein 1)
- Slc10a6 (solute carrier family 10 (sodium/bile acid cotransporter family), member 6)
- Ehhadh (enoyl-Coenzyme A, hydratase/3-hydroxyacyl Coenzyme A dehydrogenase)
- Idh3a (isocitrate dehydrogenase 3 (NAD+) alpha)
- Sult1a1 (sulfotransferase family 1A, phenol-preferring, member 1)
- Lum (lumican)
- Rbp7 (retinol binding protein 7, cellular)
- Fmo1 (flavin containing monooxygenase 1)
- Gh (growth hormone)
- Tbc1d15 (TBC1 domain family, member 15)
- Slc25a33 (solute carrier family 25, member 33)
- Shld1 (shieldin complex subunit 1)
- Ctnnb1 (catenin beta 1)
- Postn (periostin, osteoblast specific factor)
- Pfkfb1 (6-phosphofructo-2-kinase/fructose-2,6-biphosphatase 1)
- Ccn3 (cellular communication network factor 3)

Study: GSE11291
